BRD-A39996500_radicicol_MCF10A_3_h_1.11_um
Homo sapiens, Harmonizome dataset LINCS L1000 CMAP Signatures of Differentially Expressed Genes for Small Molecules

Set type: small molecule perturbation
Association: gene-small molecule associations by differential expression of gene following small molecule perturbation
Measurement: gene expression by L1000 assay

Increased expression (89):
1060P11.3, ABHD4, AKR1B10, AKR1C1, AKR1C2, AKR1C3, ASNS, ATP1A2, BAG3, BAMBI, CACYBP, CADM1, CD40, CEP15, CES1, CHORDC1, COL5A2, COQ8A, CSRP2, DEFB1, DNAJB1, DNAJB2, DNAJB4, DNTT, ENO2,
FTH1, FXR1, GCLM, GSTM3, HERPUD1, HLA-DQA1, HLA-DQB1, HMOX1, HSPA1A, HSPA2, HSPA4L, HSPA6, HSPA8, HSPB1, HSPB8, HSPH1, IER5, IGKV4-1, JMJD6, KIF14, KRT13, LEF1, LY6D, MAFB, MAGEA6,
ME1, MLLT11, MMP7, MYCN, MZB1, NDRG1, NEFL, NELL2, NHERF1, NOTCH1, NOTCH3, NR1H2, NRCAM, NUPR1, ODAM, OXTR, P4HA2, PIR, POU2AF1, PPP1R3C, QPRT, SCUBE2, SEL1L3, SELENOW, SERPINH1,
SLC2A10, SLC7A11, SPATA20, SPR, SPRR3, SQSTM1, THBS4, TIAM1, TMEM45A, TMEM97, TSPAN13, TSPAN7, UCP2, WWP1

Decreased expression (145):
ABCA8 ADIPOQ ADO ADORA2B ADRB2 AGTR1 AKAP12 ALCAM ALDH1A3 AMIGO2 AOX1 APOD APOLD1 AREG ARHGAP12 AZGP1 BASP1 BHLHE40 C3 CAV1 CAV2 CCN2 CCN3 CCND2 CLDN8
CLMN CPM CRYBG1 CST7 CSTA CTSG CYBRD1 DCLK1 DDIT4 DKK1 DLK1 DUSP4 DUSP6 EGR1 EGR2 EGR3 ELANE EMP1 EPCAM EREG F13A1 F2RL1 F3 FABP4 FAM3C
FGF9 FHL2 FOSB FOSL1 FST GADD45A GAS1 GSN GSPT1 HBB HES1 HMGA2 HSD11B1 HSD17B11 IER3 IGFBP2 IRS2 JADE2 JAG1 JUNB KLF10 LGALS1 LIF LTF MAFF
MICAL2 MS4A1 MT1E MT1G MT1H MT1HL1 MT1X MT2A MTSS1 MYC NFIB NFIL3 NFKBIA NR4A2 NR4A3 NT5E OSBPL10 PALLD PDE4D PDGFRA PDLIM5 PDP1 PEG10 PER1 PHLDA1
PHLDA2 PKP2 PLAT PLAU PRPF4 PRSS21 PTGDS RGCC RNASE3 RRAS2 SCG2 SCGB1D2 SCGB2A1 SCGB2A2 SCNN1A SERPINA1 SERPINE1 SFRP1 SIK1 SNAP25 SOD2 SOX9 SPRY2 TFAP2A TFPI2
TFRC TGFBR2 TGFBR3 THBS1 TIMP1 TIPARP TLE1 TMC5 TMEM176B TMX4 TNFAIP3 TOX3 TSC22D3 TSPAN8 TXNIP UAP1 VSNL1 WEE1 ZDHHC6 ZFP36
